Organism: Homo sapiens
Source: CM4AI KOLF21J CRISPRi Gene Perturbation Atlas, Harmonizome

Up-regulated genes (254):
A3GALT2, AADACL4, ABCA5, ACP3, ADAMTS18, ADAMTS9, ADAMTSL5, ADGRG3, ADGRG7, ADH4, AIPL1, AJM1, ALDH3A1, ALKAL1, ALLC, AMIGO3, ANKRD31, ANKRD54, ANKRD62, ANKRD9, ANXA1, APOBEC3H, APOBR, AQP10, ARHGAP1,
ARHGAP15, ARMCX5-GPRASP2, ARSI, ASB17, ASPG, ATXN1L, B4GALT3, BEX3, BSND, C10orf67, C10orf90, C11orf42, C11orf91, C16orf78, C20orf144, C3orf22, C6orf58, C9orf152, CA5A, CACNA1I, CCSER2, CD5, CELA3B, CENPL, CEP85L,
CFAP141, CFAP184, CHIT1, CHRFAM7A, CHRNB4, CHRND, CIITA, CLEC18B, CLEC19A, CLEC4G, CLNK, CNIH4, CNR1, COLGALT1, CPB2, CPZ, CRH, CRYBA1, CTAGE15, CTXND1, CTXND2, CXCL2, DAO, DHRS2, DLL4,
DMRT1, DNAJC5G, DNAJC6, DRD3, EEF1AKMT4, EFCAB7, EGFLAM, ELOVL5, ENDOU, ENO3, ENTPD3, EPB41, F11, FADS6, FAM156A, FAM229A, FCGR1A, FCHSD1, FETUB, FGF20, FOXE3, FSTL5, GABRQ, GABRR1, GAD1,
GALNT9, GATA4, GCH1, GFRAL, GGACT, GJB5, GLB1L, GLI3, GMNC, GNG13, GPR179, GPR22, GPR68, GPR75, GPR83, GPRASP1, GPRC6A, GPX5, GRAMD1C, GREM1, GXYLT2, H1-1, HNF1A, HPS4, HPX,
HTR3E, IFI6, IL12RB2, IL17REL, IL19, IL2RA, INPP4A, IRX5, ISYNA1, ITGAV, ITIH6, JSRP1, KCNA2, KIAA1755, KIT, KLF1, KLHL35, KLHL6, KLK7, KRT81, LAMB4, LCP2, LCT, LDLRAD2, LIAS,
LIMS3, LOC124902436, LONRF2, LRIT3, LRRC34, LRRC73, LYL1, MAEL, MMP12, MPPED2, MR1, MS4A5, MTSS1, NCEH1, NDUFB3, NIPAL4, NIPSNAP3B, NKAIN1, NLRC4, NOTCH1, NRROS, NT5DC4, NUTM2A, NWD2, OASL,
OR2A12, OR2J1, OR8D4, P2RY6, PCDH20, PCDHB4, PDCL2, PITX2, PKD2L1, PKNOX2, PKP3, PLEKHG7, PLGLB2, PPOX, PPP4R1, PRAP1, PRH1-TAS2R14, PUS7L, RAB20, RAD9B, RAPSN, RBM24, RBP4, RCOR3, RET,
RGS4, RHOXF2B, RNF183, RNMT, RRH, SAR1B, SCGN, SCLT1, SETSIP, SGPP2, SHISA7, SIRT1, SKI, SLC25A41, SLC36A2, SLC6A12, SLC6A4, SLC7A8, SMIM38, SMIM47, SNAI2, SPMIP4, SPOCK2, SPRY4, STPG2,
TAF7L, TBC1D26, TBC1D28, TDRD6, TENT4A, TESK2, TMEM61, TNFSF10, TNFSF9, TRHDE, TRIM71, TRPV2, TSGA10IP, TSLP, TSPAN1, UBXN10, UPK3B, UROC1, VWC2L, WDR35, WEE2, WFDC10B, WFDC8, YJEFN3, ZIC1,
ZNF225, ZNF556, ZNF567, ZNF703

Silenced gene: PRR5
